Organism: Homo sapiens
Source: Enrichr library LINCS L1000 Chem Pert
Set type: genes differentially expressed after treatment with a drug or compound
Resource: https://clue.io/

Up-regulated or higher (56):
- NIBAN1 (niban apoptosis regulator 1)
- CBS (cystathionine beta-synthase)
- BLVRB (biliverdin reductase B)
- INHBE (inhibin subunit beta E)
- ABHD4 (abhydrolase domain containing 4, N-acyl phospholipase B)
- KRT19 (keratin 19)
- SLCO1B3 (solute carrier organic anion transporter family member 1B3)
- AKR1C2 (aldo-keto reductase family 1 member C2)
- PMAIP1 (phorbol-12-myristate-13-acetate-induced protein 1)
- CPE (carboxypeptidase E)
- TMSB15A (thymosin beta 15A)
- CHAC1 (ChaC glutathione specific gamma-glutamylcyclotransferase 1)
- TRIB3 (tribbles pseudokinase 3)
- RAD51C (RAD51 paralog C)
- TMEM47 (transmembrane protein 47)
- CXCL12 (C-X-C motif chemokine ligand 12)
- LMO4 (LIM domain only 4)
- NUPR1 (nuclear protein 1, transcriptional regulator)
- AKR1C3 (aldo-keto reductase family 1 member C3)
- MAOB (monoamine oxidase B)
- NFIL3 (nuclear factor, interleukin 3 regulated)
- DDIT4 (DNA damage inducible transcript 4)
- H1-10 (H1.10 linker histone)
- MEF2C (myocyte enhancer factor 2C)
- CTH (cystathionine gamma-lyase)
- AKR1C1 (aldo-keto reductase family 1 member C1)
- ADA2 (adenosine deaminase 2)
- PHGDH (phosphoglycerate dehydrogenase)
- GAS6 (growth arrest specific 6)
- GOT1 (glutamic-oxaloacetic transaminase 1)
- CHRDL1 (chordin like 1)
- IRS2 (insulin receptor substrate 2)
- TSPAN7 (tetraspanin 7)
- TLE1 (TLE family member 1, transcriptional corepressor)
- C7 (complement C7)
- HERPUD1 (homocysteine inducible ER protein with ubiquitin like domain 1)
- DOK5 (docking protein 5)
- EMX2 (empty spiracles homeobox 2)
- ADH1B (alcohol dehydrogenase 1B (class I), beta polypeptide)
- S100P (S100 calcium binding protein P)
- RBP1 (retinol binding protein 1)
- DDIT3 (DNA damage inducible transcript 3)
- ALDH1A2 (aldehyde dehydrogenase 1 family member A2)
- SLC7A11 (solute carrier family 7 member 11)
- CBR3 (carbonyl reductase 3)
- NR2F2 (nuclear receptor subfamily 2 group F member 2)
- SHMT2 (serine hydroxymethyltransferase 2)
- XBP1 (X-box binding protein 1)
- PCK2 (phosphoenolpyruvate carboxykinase 2, mitochondrial)
- PSAT1 (phosphoserine aminotransferase 1)
- ZFPM2 (zinc finger protein, FOG family member 2)
- TM4SF4 (transmembrane 4 L six family member 4)
- TSC22D3 (TSC22 domain family member 3)
- WARS1 (tryptophanyl-tRNA synthetase 1)
- BCHE (butyrylcholinesterase)
- ASNS (asparagine synthetase (glutamine-hydrolyzing))

Down-regulated or lower (82):
ADO, ALOX5AP, ANXA3, APLP2, ASPH, BCL2A1, BHLHE41, BMP2, BPHL, CBLB, CCL20, CCND1, CCNE2, CDC25A, CEACAM6, CHGB, CPM, CSGALNACT1, CXCL14, CXCL8, CYP27B1, DUSP4, DUSP5, DUSP6, EREG,
FERMT1, FOSL1, G0S2, GALNT3, GLS, HBEGF, HMGA2, HNMT, HOPX, ICAM1, IER3, IFITM1, IL1B, IL1RN, INHBA, ITGAV, JAG1, JUN, KRT14, KRT6B, LAMA3, LAMB3, LAMC2, LIMA1, LYZ,
MALL, MME, MMP12, MMP9, MYC, NIP7, OLFM4, PAK1IP1, PFKFB3, PHLDA1, PHLDA2, PI3, PLOD2, PNP, PTHLH, RRS1, S100A9, SERPINB1, SERPINB2, SLC20A1, SMAD7, SORL1, SPRR1A, SPRR1B, SPRY2,
SRP72, SYNCRIP, TACSTD2, TFPI2, TLR4, TM4SF1, TXNDC9

Gene set: LJP006 HME1 3H-canertinib-1.11
